# crotamiton

Organism: Homo sapiens
Source: DSigDB
Evidence: expression signature from Connectivity Map microarrays

Down in MCF7 cells (7):
- GNL3L (G protein nucleolar 3 like)
- KIF22 (kinesin family member 22)
- TAF9B (TATA-box binding protein associated factor 9b)
- EIF5A (eukaryotic translation initiation factor 5A)
- COPA (coat protein complex I subunit alpha)
- BAX (BCL2 associated X, apoptosis regulator)
- AP1S1 (adaptor related protein complex 1 subunit sigma 1)

Up in MCF7 cells (1):
- EGR3 (early growth response 3)

Down in PC3 cells (2):
- TAF15 (TATA-box binding protein associated factor 15)
- ANP32A (acidic nuclear phosphoprotein 32 family member A)
